Organism: Homo sapiens
Source: BioGRID ORCS
Library: CRISPRn (Hundley, 2021) (CRISPRn, knockout, Cas9)
Format: Pool, positive and negative selection
Genes scored: 697
Analysis: Log2 Fold Change (L2FC)
Hit criterion: Score.1 (Log2FC) <= -0.3 AND Score.2 (p-Value) <= 0.01 OR Score.1 (Log2FC) >= 0.3 AND Score.2 (p-Value) <= 0.01
Study: Hundley FV (2021), PMID 33539788

Hits (1):
- MARCHF5 (membrane associated ring-CH-type finger 5): Log2FC -0.437

Screen: Increased/decreased drug resistance in HAP-1, Bisindolylm. (bisindolylmaleimide/GF109203X) 5 µM
The authors screened for human ubiquitin pathway genes, including 629 E3 ubiquitin ligases and 56 deubiquitinating enzymes (DUBs), whose knockout led to increased resistance to the specified drug (positive log2fc) or increased sensitivity to the drug (negative log2fc).|Biological process: Signaling
Cells: HAP-1 (Chronic Myelogenous Leukemia Cell Line)
Setup: Drug Exposure, 8 Days, Bisindolylm. (bisindolylmaleimide/GF109203X) 5 µM
Phenotype: response to chemicals
